Organism: Homo sapiens
Source: Harmonizome dataset NIBR DRUG-seq U2OS MoA Box Gene Expression Profiles
Set type: drug perturbation
Association: gene-drug perturbation associations by differential expression of gene following drug perturbation
Measurement: gene expression by RNA-seq

Increased expression (3):
- CRYAB (crystallin alpha B)
- RHOG (ras homolog family member G)
- RPS29 (ribosomal protein S29)

Gene set: AA-83-YJ04_1uM
Dose=1uM (Novartis)
